Organism: Homo sapiens
Source: Harmonizome dataset LINCS L1000 CMAP CRISPR Knockout Consensus Signatures
Set type: gene perturbation
Association: gene-gene associations by differential expression of gene A following perturbation of gene B
Measurement: gene expression by L1000 assay

Increased expression (250):
FABP7, GLOD4, GNAS, IKBKE, TFPI2, CASP10, KCNJ16, ZDHHC6, TACSTD2, POLG2, DKK1, TARP, NCAM1, PEG10, MAMLD1, PCP4, DHRS2, PFKP, KYNU, LGALS3BP, MSMB, CDH2, NIBAN1, SCN3A, ID4,
AKAP12, NAV2, SOX11, TFF1, CHGB, SERPINB2, TENT5A, YME1L1, ALCAM, NR3C1, CRYAB, MMP7, POSTN, EIF5A, AKT3, ACP3, SPINK2, DCT, IRF1, HDAC9, APLP2, SIRT3, PARM1, CHAC1, CEBPA,
BEX1, MPO, COX15, KPNA4, PLK2, DLK1, PDZK1IP1, OGA, DUOX2, ATP2B4, PON3, CITED2, CSGALNACT1, IL13RA2, DNAJC12, RND3, TSPAN31, CLDN10, HACD1, CRABP1, PITX3, UCHL1, NOTCH2, TADA2A, PTN,
ACTC1, IRS2, EHBP1, FAM171A1, EEF1AKMT3, DUSP5, PRUNE2, NPR3, FUS, TMEM43, SVIL, TUG1, NCOA4, RALB, CTSB, CD38, TRIM36, TTC19, TTC17, GPM6B, FXYD5, CDC42EP3, MPPED2, OLFML2A, PCDH9,
ANXA1, RELN, STC1, PLCB4, PPP2CB, CREB3L2, MARCHF6, MT1G, AKR1C2, EGR1, DNMBP, TOX, LGALS3, MT1E, COL1A2, COL6A3, DDX21, TGOLN2, LRP4, NEUROD1, DHDDS, CXCL12, TENM1, RETREG3, HNRNPU,
PRTN3, STAT1, PARD3, ITGA8, PPARGC1A, DDX17, DHX32, EIF5B, GATAD2A, KCTD14, UGP2, A2M, TRAT1, FAM117A, SLC18A1, CASC3, LOC283683, PADI2, RAD23B, FGA, GAPDH, GRWD1, SOX10, RRBP1, MTIF2,
PACSIN2, P3H2, GABARAPL1, KL, SELL, RRAS2, ABAT, MT1F, ZIC1, CYP27B1, UBR4, WARS1, VNN1, COG7, ARG2, HGSNAT, SLC47A1, QPCT, MYOF, CCL20, SC5D, ACP2, MAP4K4, GREB1, KLK3,
IGFBP5, HSP90AB1, IQGAP1, PDE4D, MBD1, JARID2, DHTKD1, RGS17, CORO1C, NRCAM, FGB, GSTT1, AOX1, BAZ2B, SLC7A5, TMEM158, ABCG2, GAP43, ALDH8A1, RNF125, TMED9, BDNF, PSME4, TRMT2B, AZGP1,
CLASRP, CEACAM7, AMPH, CD7, CES1, RNF167, PGAM1, ATP5F1B, PACSIN3, NCSTN, DLST, UBE2L6, CNTN1, ZNF638, NPIPB3, MYH3, KRT7, CYP24A1, STAM, PLIN2, C21orf91, EIF5, HLA-A, S100A11, TPD52L1,
GAL, DCBLD2, ITGA3, KLF4, SLC7A1, BRD9, FHL1, KIF5C, LUM, S100A7, RELB, ABLIM1, TKTL1, SERTAD2, IFITM1, CHIT1, GPN1, AFTPH, EDNRB, IL33R, TYRP1, KLK2, EDN3, EIF6, CDH18

Decreased expression (247):
RNASE1, PTK2, F13A1, CA2, RGCC, FABP4, MECOM, GREM1, EEF1A2, ACKR3, MDK, COL10A1, MMP9, FCGR2A, THBS1, TOB1, MMD, PPARG, S100A9, DSE, MS4A4A, TBC1D9, ARPP19, CFH, MFAP5,
AMIGO2, DOCK4, PRKAR2B, NT5E, LPAR1, EFEMP1, NINJ2, ALOX5, IKZF1, SAMSN1, ADIRF, SERPINF1, SYNGR3, BAD, CDH11, PRDX2, PIR, TSPAN13, FASN, FCGRT, SLC39A8, MMP11, LYZ, AKR7A2, SDC2,
PPP3CA, RAMP1, DPYSL2, RUVBL1, GAS1, CCL13, TMT1A, CIAO3, LCP1, TCL1A, LAMP5, AMH, MYRF, TFRC, MMP1, CDC45, FOLR2, LIMCH1, ECM2, GAS6, DEGS1, ALDH3A1, LY6E, PLTP, COMP,
LGALS4, PDGFRL, CLU, CD163, SYBU, RBM3, PHTF2, TPPP3, CCL19, FPR1, EVI2A, CXCL14, TNFAIP6, EVA1B, CNOT4, CD14, CSF2RB, RIN2, COLEC12, SLC31A2, SFRP4, PCSK6, AEBP1, JMJD6, GSTM3,
CA12, CSTA, SRGN, MS4A6A, PCOLCE, IGFBP2, COX7A1, CST3, DNMT3A, TCIM, ZNF423, SPP1, FILIP1L, SDC1, STAB1, MNDA, CYP4B1, CKS2, CFD, CDK14, VSIG4, ENPP2, HEPH, SNRNP25, PDCD10,
C1QTNF3, SLC20A1, ASPN, FST, DCK, SLCO4A1, NHS, GAS2L1, SLC24A3, MGMT, ADH1B, LOXL1, HBB, ELK3, CALD1, POLE2, NDUFB7, FTH1, FBN1, ABCC5, CYTIP, ANOS1, EMILIN1, RGL1, SMYD3,
EHF, PDZD2, FCGR3B, FABP5, PLEKHF2, TYROBP, FCGR2B, SLC6A8, TCF4, CD320, CD86, RPA3, TMPRSS4, RAB40B, THY1, PAX5, PLXNA1, SEC23A, CHN1, EXOSC4, TOM1L1, GPX2, NETO2, AMDHD2, RCN2,
INSIG1, COMMD8, CNIH4, CPT1A, SLCO2B1, IL1RN, BLNK, CHST15, TMEM204, RAD51AP1, SPINK1, SERPINB5, TCN1, SLA, PTPN13, RNH1, RECQL, HSD17B8, COX17, LOX, PLK1, C2CD5, GUK1, ZBED1, FBLN1,
AGTR1, RASSF2, CD209, PMP22, APIP, FSCN1, FZD2, C3AR1, NRGN, CEL, FGFR3, PLAAT3, TMEM106C, PEX2, CLIC2, GCHFR, NAT1, OLFML2B, MMP19, DRAM1, LYRM1, ITGB3BP, NVL, SLC25A6, GNG10,
KLF13, BANK1, NDUFA6, CBX3, ADAM9, RRM2, TPM4, NDUFA5, PFKM, SCARB1, AK1, CENPM, DCPH1, NNMT, MRPL13, ALDH1L1, CLIC5, CTSH, NPL, RGS19, SH3BGRL, HOPX

Set: RPS6KA6
ribosomal protein S6 kinase, 90kDa, polypeptide 6. This gene encodes a member of ribosomal S6 kinase family, serine-threonine protein kinases which are regulated by growth factors. The encoded protein may be distinct from other members of this family, however, as studies suggest it is not growth factor dependent and may not participate in the same signaling pathways. [provided by RefSeq, Jan 2010] (NCBI Entrez Gene Database, 27330)
Link: https://ncbi.nlm.nih.gov/gene/27330
